Silenced gene: ATP5MJ
Species: Homo sapiens
Database: CM4AI KOLF21J CRISPRi Gene Perturbation Atlas, Harmonizome

Up-regulated genes (191):
RHOXF2, RDH16, FOXR1, ISLR2, NCKAP5, BMP2, RFTN2, EEF1A1, CHAD, HPGD, RAB25, CD1C, SLC22A13, TPT1, NAT16, VEPH1, MAPK8IP2, EXOC3L1, RAB36, ARHGDIB, MYH15, JAML, AADACL3, CHRNB2, RAG2,
ADRA2A, MATN4, LRP12, MITD1, ANK2, PCDHB13, KLK11, MPPED1, TMEM139, LIN28A, TRMT6, GPRC6A, MC5R, SNRPE, SPOCK2, AP3B1, GATA1, PCDHB9, OST4, TTYH2, UBL7, HADHB, CABCOCO1, TP53INP2, TMEM70,
PAM, CORO6, HAPLN2, ALDOB, ADAM18, PRDM1, IL11, AGO4, PRDM6, NLRP9, HAPLN1, PLA2G2A, LOC124900192, HES1, APOL6, TEX29, LST1, E2F8, CCDC88A, TMEM33, CRX, DDX4, GOLGA8R, C1QTNF1, SLC2A7,
HTR3D, SLC22A7, SERPIND1, GABRQ, TMED6, SAG, FAM186B, CLEC11A, BTNL8, COX8C, GPR35, KLK4, TAPT1, EMP2, TPSG1, IRAG2, TMEM88, NOX3, LENG9, SNTN, SOX7, PTK6, PIERCE2, CYP4Z1, RAPSN,
MYO16, DMP1, PRR15L, TAS2R31, ALOX15, GLUD2, RUNDC3B, PLVAP, PRB3, GSDMA, SPAM1, SLC47A2, FLRT1, KRT78, BMX, AKR1C1, CNTN3, RPL10, PCBP2, HBA1, BSX, GOLGA6B, RPL36A, CD5, KIF19,
RPL39, LOX, ZBTB21, CAMLG, RRH, NOXO1, ADAMTS9, MUSK, MST1R, CFAP70, CD200R1, MROH5, INSL6, USP5, CFAP47, PTGES, TRPM2, MMRN2, ATP6V1G1, SLC13A5, OR3A3, EFCAB3, TAPBPL, KRT222, SERPINA11,
UTS2B, GALNT15, LONRF1, CCNQ, AP2B1, DNAI7, ADAMTSL5, SLC31A2, CD8B, KCNMB1, PGLYRP1, ZSCAN9, IL31RA, CCN3, ARHGEF35, GMNC, FCGBP, OR2D3, AGXT2, S100G, RPL13, CKM, SHISA7, CYP3A4, RPL9,
LOC107986837, MXRA5, AGR2, MS4A5, RAB12, PTGES2, TCAP, PYGO2, SCN10A, SRL, AGAP5, IGFL2, TSPAN1, IL18, MMP24, ATP13A4
